Organism: Homo sapiens
Source: Harmonizome dataset Carcinogenome Chemical Perturbation Carcinogenicity Signatures
Set type: small molecule perturbation
Association: gene-small molecule perturbation associations by differential expression of gene following small molecule perturbation
Measurement: gene expression by L1000 assay

Increased expression (523):
GAA, SYNGR3, E2F2, COL11A1, STAT3, COMP, CEBPA, CCL2, PRUNE1, OLFML2B, KIT, CARMIL1, WIF1, ELOVL6, HBA1, ZNF217, ARID4A, HMGCR, FUT1, RBM47, STIL, AGL, HUNK, FCHO1, MRPL19,
NGFR, ARID5B, KIF2C, HBB, LPGAT1, TIMM17B, GHR, NPC1L1, SQOR, MOK, CCT6B, RECK, UBQLN2, ALG11, EFR3A, PDGFRL, SLC30A1, TIMP2, BAHD1, KCND2, TM9SF3, OXCT2, ZNF813, GLOD4, FDFT1,
SNX11, RPAP2, TBL1XR1, ZNF280B, TMEM50A, HLA-DRA, TRAIP, TLR4, PSPN, MAP9, CRISPLD2, CNMD, ZNF329, OBP2B, CHRDL1, ELF2, CYCS, GOLPH3L, NEFH, H2BC21, INSIG1, HOXC13, ABHD18, ZNF606, RHOT1,
SP3, NAP1L2, KCND1, ATP6AP2, SMNDC1, ACE2, TBPL1, PTGIS, GUCY1B1, AOC2, ZNF8, FBLN2, AIRIM, MSI1, BICRAL, TVP23B, COQ8A, SYT1, COL9A1, CAPZA2, POLK, CDKN1B, LIFR, SPAG16, ZNF613,
ZCCHC10, PZP, TBXAS1, RRS1, TASL, COL8A2, HGFAC, TMA16, GTF2E1, LAMTOR3, KIF26B, SEC24B, AOAH, KRT24, CYP2C19, BBS10, GOLGA8N, VPS41, NGB, TGIF2, NKX6-1, RDH14, DCAF4, RAB11FIP2, IRF2,
EMSY, MXRA5, RSF1, OLFM1, DSG2, POLD3, DZANK1, OMD, DMXL1, OBP2A, CD300A, DNAJB14, CDKN2A, ACTL7B, GPR132, TRIT1, UVRAG, CDH11, SLC68A1, ZNF532, ANAPC10, OR10H1, ZFPM2, PUDP, MPPED1,
CRYZ, R3HDM2, PEX11A, ELSPBP1, KCNE2, COL14A1, SLC25A44, CTSO, IL36A, CLEC4M, ACTR3B, SPINT2, LSM6, FAM13B, SSUH2, LY6G6F-LY6G6D, POU3F3, TMEM184C, CRIM1, SLC52A1, JADE3, MCF2, UPK3A, MMP23B, FUBP3,
MMD, PDE10A, ZC3H4, HAT1, CLEC1B, CPZ, STMN3, DNA2, PPM1B, DDHD2, PPIP5K2, BRDT, FCN2, RBL1, WDCP, CMKLR1, OR1G1, N4BP2L1, RBKS, DCUN1D1, KCNJ16, ADGRG6, POGLUT2, IFNA6, CD300C,
SLC16A4, CDCA8, CILP, PLA2G12A, GNE, MMAB, VPS4B, RNASE12, PRELID3A, OR1D4, CCL23, WDR3, DTX3, STXBP3, KRT3, KIF1A, KRABD4, ZNF257, CALM2, PIKFYVE, CSNK1G3, ERLIN2, FXYD7, OR1A1, DFFB,
ST3GAL1, HGSNAT, ZNF544, PLA2G1B, EEF1AKMT3, EHHADH, LY6E, SACM1L, PDZD7, PRKAR2B, OR3A3, HPS5, ZBTB5, ZNF135, QTRT2, TRAPPC8, TXNDC9, FAAP24, SPATA31C1, THNSL1, REXO5, TEC, PIWIL2, CCDC28A, P2RX3,
PMAIP1, IRF5, PCBP3, PRSS50, MAP1LC3C, IMPACT, ADORA1, ATG3, BANP, DEFB126, NRIP2, LPA, MEAF6, CHRNG, SPATA31A3, UBE2L6, ZNF350, RASSF2, PFKFB4, HHIPL2, SOAT2, STEEP1, TRAPPC11, ANXA4, CDS2,
TAF2, PELI2, RAB9A, PRCP, SLC44A1, S100G, ZNF124, CELA2A, SLC25A20, OPN1MW3, TCP11, TNS3, E2F8, PAX8, DOCK1, RBM22, PDE6B, PILRA, LHFPL2, PDE9A, TRIM5, SCPEP1, EVX1, H2AC19, PLAAT1,
FBXW7, LAIR1, MARCHF1, MMADHC, KIF3A, PRRG1, FGF22, PIP5K1C, SYNGR4, ABCC5, SLC16A8, TBXT, SPATA7, AJAP1, RIC8B, LILRA6, PAQR3, MAP7D3, MTHFD2, ZNF175, FBXO34, FECH, ZNF268, LIM2, TBL1Y,
DSE, ZFR2, WRN, LCN1, ATMIN, LRRC15, CREB3L2, YIPF4, PCNP, GLDC, SUSD5, LALBA, MATN1, CCP110, TNFSF4, ATP8B2, TNFAIP6, IL12A, CORT, TAF5, CYRIA, SCN1A, GARRE1, REV1, MATN3,
PIK3R5, HSFX2, LSAMP, OR7C1, TMEM212, WDR7, NLGN4Y, DEGS1, DPYD, LILRB4, CD200, MAGEH1, OPRL1, WNT2B, ZNF112, INSRR, UBE2W, JCHAIN, GABRD, GPR137B, OGN, FSTL4, TSNAX, FBXO24, IFT74,
EPS15, PHOSPHO2-KLHL23, GRK1, PNRC2, RGS7, LRIG2, RNF170, DLX6, DUSP11, PAPOLG, SERTAD3, FCER1G, ZNF239, ADAM2, TRMT1L, OR7A17, CRYGD, CELA3B, PLD3, RLN2, GRAP2, PDGFD, ZKSCAN7, TSHR, PPIH,
CARD14, ASCC3, KLRC1, KDM4D, ACSM3, BRS3, KLF11, CFAP69, PLSCR2, NHLRC1, PGRMC2, SETX, LILRA1, ZHX3, NAP1L3, SPATA2L, SCG3, LYRM9, FAM168A, FFAR3, PPCS, GRTP1, INSIG2, TLR5, GRIK1,
TEX2, H2AJ, LCT, NME5, SLCO4C1, DMTF1, EIF4E, PRR14L, ANKRD11, PSMA2, TXLNA, RAPGEF6, CD86, BRCA1, SCAI, EPHX3, TULP2, ID2, MATK, DENND5B, PCYT1B, SRY, TMEM97, ECEL1, PACC1,
VSIG2, TAS2R4, RHOBTB1, CMA1, ARG2, FGD2, TDRKH, H1-1, ARMCX3, CCDC28B, ADGRF1, TNP1, PSME2, ISYNA1, JAK2, SHOX, CLIC2, FHL5, SCRG1, TFEC, PPIL6, CDX4, ACVR1, ARMCX5, ST8SIA5,
FGF16, RIT2, FAT4, FBXO21, TDRD12, WDHD1, BDNF, ENPP1, ATP1A3, RAB29, ADGRL1, AGPAT4, ZNF415, LEMD3, B4GALNT1, BICC1, TMEM39A, RAP1B, GRIK4, BMP8A, GGTLC1, TEX13A, OR1F1, HAMP, GCH1,
VDAC1, LARP7, AP3S1, GEMIN8, FFAR2, UNC93A, SYNDIG1, PCSK5, CSN1S1, IL10RB, GMPR, RAB33A, SLC36A1, INHBE, IGSF3, STAMBP, DDX43, LDHC, GFER, CX3CR1, HLA-DRB1, ZDHHC14, GLT8D2

Decreased expression (307):
AKT1, MRPS16, NT5DC2, UQCR10, PUF60, DNM1L, TUBA4A, TKT, ZDHHC6, GOLT1B, MVP, FABP5, STUB1, ABCF3, OXA1L, CCT5, ARFIP2, NLRP4, CCDC86, ETFB, GFUS, NDUFA9, CGGBP1, PLOD3, ARPP19,
RPS6KA1, HRAS, VAT1, MRPS2, CDC20, XPO4, TAFAZZIN, DUS1L, TMOD3, YARS2, PCBD1, CALR, INPP5E, NELFB, CDC37, MED21, ANXA2, BCS1L, AXIN1, AMDHD2, PRKAA1, HGS, NELFCD, HACD3, SDR39U1,
RIC8A, CS, CDK6, DNAJC9, TCTN2, STX1A, TUFM, DNM2, ANKZF1, PMM2, GYS1, AFF4, PSMD2, GADD45GIP1, DDIT4, ARMC6, INTS3, CBR3, CASC3, PRKCD, RBM10, CCNL2, CAPRIN2, IKZF5, IFT46,
NAP1L4, PCNT, DYNC1H1, FPGS, PLOD1, MTG1, MTA1, NDC1, ILK, MRPL12, WDR6, RHOT2, PAGR1, BCR, PAFAH1B3, USP21, SEC61A1, ECHS1, CWC25, RAC2, CAPN15, MED24, SORBS3, MYO5A, RPS6KA4,
MRPL15, NPLOC4, SAMM50, LRIG1, ERGIC2, MLEC, SNX7, MICALL1, WDR18, IFRD2, LETMD1, RNF40, RPIA, ZNF747, EDC3, INPPL1, RESF1, TSR3, TP53, HIPK3, CLPX, MEX3D, UCKL1, PSMD3, TUBB4B,
AAAS, GNA13, COG4, ATL2, ARF3, TBL3, PSMB6, LOC112694756, MEN1, CARM1, PPP1R14B, GABPA, DPP3, C1QBP, PRPF8, PSMB7, GADD45G, PTDSS2, HSPG2, HSPB1, NNT, ERCC2, EIF3B, ECI2, MRPS35,
KIF20A, PAICS, AURKB, PKM, PA2G4, NDUFV1, U2AF2, EYA4, MUS81, CDV3, PSMD9, ARFGAP2, SSR3, SMARCB1, EXOC5, STX16, PSMA7, CAPN3, CCT7, CNN2, ASCC2, YIF1A, CHORDC1, STAP2, SNRNP25,
PWP2, CLK3, KAT2A, PTCD3, RAB3D, CABIN1, MMS19, GTF2E2, IKBKG, SZRD1, DHPS, LRPAP1, ACO2, UNC13D, WBP11, ACTN1, RPS6KB2, NMD3, KCTD20, LMF2, PACS2, CXCL8, ARHGDIA, HARS1, CIB1,
TRAP1, VPS39, TUBGCP2, MRPL23, NR2F6, RSU1, PPP2R2D, SEC24C, SREK1, SCYL2, RUVBL2, EIF4H, TWF2, PCBP4, RING1, FAM50A, PPP1R11, PKP2, SCAP, ANKLE2, DVL1, MCCC2, ANAPC5, ENTPD6, PGAM4,
TM7SF3, NISCH, BRMS1L, DNAJC3, LAGE3, HSD17B10, GMPPA, RNPS1, AUP1, DDX41, TARBP2, PLK1, EDF1, SNX15, TIMM23, MAP3K2, ANAPC1, NDUFA10, NSUN5, BANF1, ITGB6, MRPL46, PGGHG, TUBB2A, TNFRSF12A,
FARS2, KIF1B, BSG, NUP205, CD151, TRIM25, CLUH, TLCD3A, GLYR1, PTPN11, SLC2A4RG, ADRM1, PGAP6, ELAVL1, IPO4, NCLN, ANGPTL4, KPNA4, RGS20, PILRB, LMAN1, INF2, VPS51, BPNT2, NOP10,
MGAT4B, HNRNPAB, MYZAP, EIF2B1, SPAG7, ZNF552, ZWILCH, ELL2, NUDC, EIF3D, DENND2B, PHB1, GNB5, NSA2, LAMB3, ANAPC15, NQO2, MTUS1, PSMD6, QDPR, FOSL1, CLTB, TTC3, SAE1, LOC128966570,
SMARCD2, ZGPAT, YAP1, PSMB5, LYRM4, MAPKAP1, PRRC2A

Gene set: CRCGN017_MCF10A.WT.HP_24H:P05
reserpine 33.74 um perturbation at 24 h in MCF10A.WT.HP (Carcinogenome)
